OB-44-HO47_10uM
Homo sapiens, Harmonizome dataset NIBR DRUG-seq U2OS MoA Box Gene Expression Profiles

Dose=10uM (Novartis)

Set type: drug perturbation
Association: gene-drug perturbation associations by differential expression of gene following drug perturbation
Measurement: gene expression by RNA-seq

Increased expression (7):
TIMM8B, MYL6, VAPA, RACK1, NNMT, RPL34, VRK1

Decreased expression (1):
- COL13A1 (collagen type XIII alpha 1 chain)
